# Omeprazole_NCI-H1573

Organism: Homo sapiens
Source: Harmonizome dataset Tahoe Therapeutics Tahoe 100M Perturbation Atlas
Set type: drug perturbation
Association: gene-drug perturbation associations by differential expression of gene following drug perturbation
Measurement: gene expression by RNA-seq

Omeprazole perturbation in NCI-H1573 cell line (Tahoe Therapeutics)

Increased expression (100):
- EGFR (epidermal growth factor receptor)
- THSD4 (thrombospondin type 1 domain containing 4)
- ASPH (aspartate beta-hydroxylase)
- PTPRM (protein tyrosine phosphatase receptor type M)
- LMO7 (LIM domain 7)
- SEMA3C (semaphorin 3C)
- CXCL8 (C-X-C motif chemokine ligand 8)
- PITPNC1 (phosphatidylinositol transfer protein cytoplasmic 1)
- ITGB1 (integrin subunit beta 1)
- FNDC3B (fibronectin type III domain containing 3B)
- PDE4D (phosphodiesterase 4D)
- SLTM (SAFB like transcription modulator)
- CEACAM6 (CEA cell adhesion molecule 6)
- CD55 (CD55 molecule (Cromer blood group))
- DSPP (dentin sialophosphoprotein)
- MYOF (myoferlin)
- IGFBP5 (insulin like growth factor binding protein 5)
- LDHA (lactate dehydrogenase A)
- CAV1 (caveolin 1)
- PDLIM5 (PDZ and LIM domain 5)
- ERRFI1 (ERBB receptor feedback inhibitor 1)
- GRAMD1B (GRAM domain containing 1B)
- LAMC2 (laminin subunit gamma 2)
- ANXA2 (annexin A2)
- LAMA4 (laminin subunit alpha 4)
- SHANK2 (SH3 and multiple ankyrin repeat domains 2)
- BZW1 (basic leucine zipper and W2 domains 1)
- KRT18 (keratin 18)
- PHLDB2 (pleckstrin homology like domain family B member 2)
- ARIH1 (ariadne RBR E3 ubiquitin protein ligase 1)
- HSP90B1 (heat shock protein 90 beta family member 1)
- TANC2 (tetratricopeptide repeat, ankyrin repeat and coiled-coil containing 2)
- ACTG1 (actin gamma 1)
- MACF1 (microtubule actin crosslinking factor 1)
- SCEL (sciellin)
- HSP90AA1 (heat shock protein 90 alpha family class A member 1)
- MYO1E (myosin IE)
- PM20D1 (peptidase M20 domain containing 1)
- GNPDA1 (glucosamine-6-phosphate deaminase 1)
- TES (testin LIM domain protein)
- AGAP1 (ArfGAP with GTPase domain, ankyrin repeat and PH domain 1)
- EFNA5 (ephrin A5)
- VCL (vinculin)
- NPAS2 (neuronal PAS domain protein 2)
- MAP3K20 (mitogen-activated protein kinase kinase kinase 20)
- AKAP12 (A-kinase anchoring protein 12)
- INTS6 (integrator complex subunit 6)
- MAML3 (mastermind like transcriptional coactivator 3)
- LPP (LIM domain containing preferred translocation partner in lipoma)
- IGFBP3 (insulin like growth factor binding protein 3)
- RIMS2 (regulating synaptic membrane exocytosis 2)
- CEACAM5 (CEA cell adhesion molecule 5)
- SRGAP1 (SLIT-ROBO Rho GTPase activating protein 1)
- IMMP2L (inner mitochondrial membrane peptidase subunit 2)
- OSMR (oncostatin M receptor)
- PKM (pyruvate kinase M1/2)
- HERC4 (HECT and RLD domain containing E3 ubiquitin protein ligase 4)
- LRBA (LPS responsive beige-like anchor protein)
- BCAR3 (BCAR3 adaptor protein, NSP family member)
- KRT7 (keratin 7)
- RAB27B (RAB27B, member RAS oncogene family)
- TPM4 (tropomyosin 4)
- ATP2B1 (ATPase plasma membrane Ca2+ transporting 1)
- ABL2 (ABL proto-oncogene 2, non-receptor tyrosine kinase)
- AKAP13 (A-kinase anchoring protein 13)
- PYGL (glycogen phosphorylase L)
- LGALS12 (galectin 12)
- NHS (NHS actin remodeling regulator)
- CAV2 (caveolin 2)
- SVIL (supervillin)
- CUX1 (cut like homeobox 1)
- YWHAZ (tyrosine 3-monooxygenase/tryptophan 5-monooxygenase activation protein zeta)
- S100A10 (S100 calcium binding protein A10)
- GPRC5A (G protein-coupled receptor class C group 5 member A)
- HNRNPA2B1 (heterogeneous nuclear ribonucleoprotein A2/B1)
- RAPGEF2 (Rap guanine nucleotide exchange factor 2)
- CALM1 (calmodulin 1)
- SIK3 (SIK family kinase 3)
- EGR1 (early growth response 1)
- DOCK5 (dedicator of cytokinesis 5)
- FOXP1 (forkhead box P1)
- CCND1 (cyclin D1)
- IGF1R (insulin like growth factor 1 receptor)
- CEMIP (cell migration inducing hyaluronidase 1)
- PRKCA (protein kinase C alpha)
- SAMD4A (sterile alpha motif domain containing 4A)
- KCNMA1 (potassium calcium-activated channel subfamily M alpha 1)
- TNFAIP8 (TNF alpha induced protein 8)
- GSK3B (glycogen synthase kinase 3 beta)
- EHBP1 (EH domain binding protein 1)
- RAD51B (RAD51 paralog B)
- GBE1 (1,4-alpha-glucan branching enzyme 1)
- TBC1D5 (TBC1 domain family member 5)
- TRIO (trio Rho guanine nucleotide exchange factor)
- BRIP1 (BRCA1 interacting DNA helicase 1)
- NTSR1 (neurotensin receptor 1)
- MCL1 (MCL1 apoptosis regulator, BCL2 family member)
- POTEF (POTE ankyrin domain family member F)
- ZSWIM6 (zinc finger SWIM-type containing 6)
- CCSER1 (coiled-coil serine rich protein 1)

Decreased expression (100):
- UBC (ubiquitin C)
- MT2A (metallothionein 2A)
- RPS3 (ribosomal protein S3)
- TPT1 (tumor protein, translationally-controlled 1)
- RPS27A (ribosomal protein S27a)
- FTL (ferritin light chain)
- TXNRD1 (thioredoxin reductase 1)
- NAMPT (nicotinamide phosphoribosyltransferase)
- RPLP1 (ribosomal protein lateral stalk subunit P1)
- RPL37A (ribosomal protein L37a)
- TMEM165 (transmembrane protein 165)
- GAPDH (glyceraldehyde-3-phosphate dehydrogenase)
- PRRC2C (proline rich coiled-coil 2C)
- PTGS2 (prostaglandin-endoperoxide synthase 2)
- RPS8 (ribosomal protein S8)
- NDRG1 (N-myc downstream regulated 1)
- RPS12 (ribosomal protein S12)
- EEF2 (eukaryotic translation elongation factor 2)
- EIF1 (eukaryotic translation initiation factor 1)
- FTH1 (ferritin heavy chain 1)
- RPS25 (ribosomal protein S25)
- OGA (O-GlcNAcase)
- AKR1C1 (aldo-keto reductase family 1 member C1)
- RPS24 (ribosomal protein S24)
- RBPJ (recombination signal binding protein for immunoglobulin kappa J region)
- RPL34 (ribosomal protein L34)
- TMSB10 (thymosin beta 10)
- TAF1D (TATA-box binding protein associated factor, RNA polymerase I subunit D)
- RABGEF1 (RAB guanine nucleotide exchange factor 1)
- AGO2 (argonaute RISC catalytic component 2)
- PTMA (prothymosin alpha)
- WDR45B (WD repeat domain 45B)
- RUNX1 (RUNX family transcription factor 1)
- PPFIA1 (PPFI scaffold protein A1)
- ELF3 (E74 like ETS transcription factor 3)
- MKNK2 (MAPK interacting serine/threonine kinase 2)
- RPL31 (ribosomal protein L31)
- RPL35A (ribosomal protein L35a)
- DDX17 (DEAD-box helicase 17)
- PNISR (PNN interacting serine and arginine rich protein)
- PCBP2 (poly(rC) binding protein 2)
- RPL23 (ribosomal protein L23)
- ANKRD10 (ankyrin repeat domain 10)
- RPL5 (ribosomal protein L5)
- B2M (beta-2-microglobulin)
- ARL6IP1 (ARL6 interacting reticulophagy regulator 1)
- RPL12 (ribosomal protein L12)
- LUC7L3 (LUC7 like 3 pre-mRNA splicing factor)
- RPL37 (ribosomal protein L37)
- MT1X (metallothionein 1X)
- RPL8 (ribosomal protein L8)
- RPS19 (ribosomal protein S19)
- SLC6A6 (solute carrier family 6 member 6)
- SEC61G (SEC61 translocon subunit gamma)
- CCNI (cyclin I)
- RPLP2 (ribosomal protein lateral stalk subunit P2)
- CSNK1E (casein kinase 1 epsilon)
- RPL19 (ribosomal protein L19)
- RPL26 (ribosomal protein L26)
- S100P (S100 calcium binding protein P)
- RPS29 (ribosomal protein S29)
- RPS17 (ribosomal protein S17)
- NFE2L2 (NFE2 like bZIP transcription factor 2)
- RPLP0 (ribosomal protein lateral stalk subunit P0)
- SLC38A1 (solute carrier family 38 member 1)
- CAMTA1 (calmodulin binding transcription activator 1)
- RNMT (RNA guanine-7 methyltransferase)
- RPL30 (ribosomal protein L30)
- RPS27 (ribosomal protein S27)
- ZFC3H1 (zinc finger C3H1-type containing)
- ARGLU1 (arginine and glutamate rich 1)
- SCD (stearoyl-CoA desaturase)
- RPL9 (ribosomal protein L9)
- RPS16 (ribosomal protein S16)
- RPL17-C18orf32 (RPL17-C18orf32 readthrough)
- HSPA5 (heat shock protein family A (Hsp70) member 5)
- WSB1 (WD repeat and SOCS box containing 1)
- FOSL1 (FOS like 1, AP-1 transcription factor subunit)
- POFUT4 (protein O-fucosyltransferase 4)
- RPL36 (ribosomal protein L36)
- RPS6 (ribosomal protein S6)
- RACK1 (receptor for activated C kinase 1)
- GPAT3 (glycerol-3-phosphate acyltransferase 3)
- P4HB (prolyl 4-hydroxylase subunit beta)
- RPL36A (ribosomal protein L36a)
- NPM1 (nucleophosmin 1)
- EEF1G (eukaryotic translation elongation factor 1 gamma)
- RPS23 (ribosomal protein S23)
- RNF24 (ring finger protein 24)
- WDR26 (WD repeat domain 26)
- MKI67 (marker of proliferation Ki-67)
- RTN4 (reticulon 4)
- ZC3H15 (zinc finger CCCH-type containing 15)
- UVRAG (UV radiation resistance associated)
- RPS13 (ribosomal protein S13)
- KDM3A (lysine demethylase 3A)
- TKT (transketolase)
- UBE2B (ubiquitin conjugating enzyme E2 B)
- F11R (F11 receptor)
- RBM39 (RNA binding motif protein 39)
